Set: LJP006 SKBR3 3H-A443654-10
Species: Homo sapiens
Database: Enrichr library LINCS L1000 Chem Pert
Set type: genes differentially expressed after treatment with a drug or compound
Resource: https://clue.io/

Up-regulated or higher (46):
ACOX2, ALDH1A3, ANKRD10, ARPC1B, ATP2B1, C1QTNF3, CCND1, CD9, COL9A3, COMP, CTBP2, CX3CR1, DPY19L1, FOLR1, GOLM1, GSTP1, GUSBP3, HLA-DQA1, HNRNPH1, HOXC10, HOXC6, IDH2, IFITM2, IFITM3, MSN,
MYO1B, PAPSS2, PLAAT3, PLS3, PRDX3, PRKACB, PROS1, RSRP1, SERPINE2, SH3BGRL3, SHTN1, SLC1A1, SLC39A8, SMC1A, SORD, TMEM158, TMEM45A, TPD52L1, TPM2, UCHL1, UGT2B28

Down-regulated or lower (83):
- ARID4B (AT-rich interaction domain 4B)
- AURKA (aurora kinase A)
- BAG5 (BAG cochaperone 5)
- BAMBI (BMP and activin membrane bound inhibitor)
- BASP1 (brain abundant membrane attached signal protein 1)
- BCL10 (BCL10 immune signaling adaptor)
- BTG1 (BTG anti-proliferation factor 1)
- BTG2 (BTG anti-proliferation factor 2)
- CADM1 (cell adhesion molecule 1)
- CCNB1 (cyclin B1)
- CCNF (cyclin F)
- CDCA4 (cell division cycle associated 4)
- CDKN1B (cyclin dependent kinase inhibitor 1B)
- CDKN2AIP (CDKN2A interacting protein)
- CEBPB (CCAAT enhancer binding protein beta)
- CEBPZ (CCAAT enhancer binding protein zeta)
- CHIC2 (cysteine rich hydrophobic domain 2)
- DDIT4 (DNA damage inducible transcript 4)
- DENND1B (DENN domain containing 1B)
- DNAJB1 (DnaJ heat shock protein family (Hsp40) member B1)
- DUSP1 (dual specificity phosphatase 1)
- EGFR (epidermal growth factor receptor)
- EGR2 (early growth response 2)
- F2RL1 (F2R like trypsin receptor 1)
- F5 (coagulation factor V)
- FASTKD5 (FASTK mitochondrial RNA regulator 5)
- FRZB (frizzled related protein)
- GPATCH8 (G-patch domain containing 8)
- HERPUD1 (homocysteine inducible ER protein with ubiquitin like domain 1)
- HES1 (hes family bHLH transcription factor 1)
- HOMER1 (homer scaffold protein 1)
- HSPA1A (heat shock protein family A (Hsp70) member 1A)
- HSPA6 (heat shock protein family A (Hsp70) member 6)
- HSPA8 (heat shock protein family A (Hsp70) member 8)
- ID1 (inhibitor of DNA binding 1)
- ID3 (inhibitor of DNA binding 3)
- IER3 (immediate early response 3)
- IER5 (immediate early response 5)
- IL1R2 (interleukin 1 receptor type 2)
- ISG20L2 (interferon stimulated exonuclease gene 20 like 2)
- JAG1 (jagged canonical Notch ligand 1)
- JUNB (JunB proto-oncogene, AP-1 transcription factor subunit)
- KLF11 (KLF transcription factor 11)
- KLF5 (KLF transcription factor 5)
- KRT23 (keratin 23)
- LITAF (lipopolysaccharide induced TNF factor)
- MAFF (MAF bZIP transcription factor F)
- MARCKS (myristoylated alanine rich protein kinase C substrate)
- MAT2A (methionine adenosyltransferase 2A)
- MCL1 (MCL1 apoptosis regulator, BCL2 family member)
- MTCL1 (microtubule crosslinking factor 1)
- MYC (MYC proto-oncogene, bHLH transcription factor)
- NET1 (neuroepithelial cell transforming 1)
- NFIL3 (nuclear factor, interleukin 3 regulated)
- NFKBIA (NFKB inhibitor alpha)
- NRIP1 (nuclear receptor interacting protein 1)
- NUP62 (nucleoporin 62)
- NXT1 (nuclear transport factor 2 like export factor 1)
- PELO (pelota mRNA surveillance and ribosome rescue factor)
- PIP5K1B (phosphatidylinositol-4-phosphate 5-kinase type 1 beta)
- PLK2 (polo like kinase 2)
- PNMA1 (PNMA family member 1)
- RBM15 (RNA binding motif protein 15)
- RPP38 (ribonuclease P/MRP subunit p38)
- S100A12 (S100 calcium binding protein A12)
- S100P (S100 calcium binding protein P)
- SLC30A1 (solute carrier family 30 member 1)
- SLC61A1 (solute carrier family 61 member 1)
- SNAP25 (synaptosome associated protein 25)
- SOCS1 (suppressor of cytokine signaling 1)
- TACSTD2 (tumor associated calcium signal transducer 2)
- TBPL1 (TATA-box binding protein like 1)
- TICAM1 (TIR domain containing adaptor molecule 1)
- TIMM9 (translocase of inner mitochondrial membrane 9)
- TIPARP (TCDD inducible poly(ADP-ribose) polymerase)
- TJP2 (tight junction protein 2)
- TNIP1 (TNFAIP3 interacting protein 1)
- TRIB3 (tribbles pseudokinase 3)
- USP1 (ubiquitin specific peptidase 1)
- WEE1 (WEE1 G2 checkpoint kinase)
- ZFAND5 (zinc finger AN1-type containing 5)
- ZFP36L2 (ZFP36 like 2 zinc finger CCCH-type)
- ZNF410 (zinc finger protein 410)
